# LJP006 MDAMB231 24H-BI-2536-10

Organism: Homo sapiens
Source: Enrichr library LINCS L1000 Chem Pert
Set type: genes differentially expressed after treatment with a drug or compound
Resource: https://clue.io/

Up-regulated or higher (119):
SELENOP EZR PBXIP1 GOLGA8A INSIG1 LPCAT1 CYB5A MSMO1 SGK1 HMG20B IFI27 DHRS2 LPIN1 NDRG1 WIPI1 LDLR AAMDC KLHL24 TBXA2R FOLR1 PRKCQ DHCR7 PRKAR2B RSRP1 AKR1C1
ABHD4 SQLE CCNG2 HMGCS1 TPD52L1 FAM117A TUBA1A CDKN1A PF4 ZDHHC11 PALLD NPC1 S100A8 IFI6 FDPS ACLY MXD4 ALDOC CDK5RAP3 EAPP ME1 SERINC5 GSTM3 HMGCR TRPS1
DHCR24 POR SULT1A2 PAPSS2 NFAT5 SLC6A8 BNIP3L GOLGA8H H1-2 SERPINA5 RHOB LGMN FDFT1 CYP51A1 DNAJC6 KIF2C STXBP1 TM7SF2 SELENBP1 FTH1 LSS MTSS1 TPP1 CDC42BPA POLR1D
SULT1A1 LIMCH1 GUK1 CETN2 MMP1 FADS1 MAP1LC3B SC5D LAGE3 SLC2A3 LDOC1 ACSL3 ATF3 RB1CC1 CCDC85B ROBO1 IDI1 HBP1 BLVRB PPBP QPRT NEU1 DDX3Y MAF PPP2R5A
SCD YPEL5 TACC1 MAN1A1 PGK1 H2AC6 G6PD TPST2 KDM3A CD55 ASMTL ATP2B1 EPHX1 AP3D1 JUND NEDD9 FGG FAM50A SPTSSA

Down-regulated or lower (116):
- ANP32E (acidic nuclear phosphoprotein 32 family member E)
- ASF1B (anti-silencing function 1B histone chaperone)
- ASPM (assembly factor for spindle microtubules)
- AURKA (aurora kinase A)
- AURKB (aurora kinase B)
- AXL (AXL receptor tyrosine kinase)
- BIRC5 (baculoviral IAP repeat containing 5)
- BUB1 (BUB1 mitotic checkpoint serine/threonine kinase)
- CALR (calreticulin)
- CCL19 (C-C motif chemokine ligand 19)
- CCNA2 (cyclin A2)
- CCNB1 (cyclin B1)
- CCNB2 (cyclin B2)
- CCND1 (cyclin D1)
- CDC20 (cell division cycle 20)
- CDC25A (cell division cycle 25A)
- CDCA3 (cell division cycle associated 3)
- CDK1 (cyclin dependent kinase 1)
- CDKN3 (cyclin dependent kinase inhibitor 3)
- CENPA (centromere protein A)
- CENPN (centromere protein N)
- CEP55 (centrosomal protein 55)
- CHEK1 (checkpoint kinase 1)
- DLGAP5 (DLG associated protein 5)
- DONSON (DNA replication fork stabilization factor DONSON)
- ECT2 (epithelial cell transforming 2)
- EZH2 (enhancer of zeste 2 polycomb repressive complex 2 subunit)
- F3 (coagulation factor III, tissue factor)
- FEN1 (flap structure-specific endonuclease 1)
- FOSL1 (FOS like 1, AP-1 transcription factor subunit)
- FOXM1 (forkhead box M1)
- GINS1 (GINS complex subunit 1)
- GINS2 (GINS complex subunit 2)
- GPR171 (G protein-coupled receptor 171)
- GTSE1 (G2 and S-phase expressed 1)
- HJURP (Holliday junction recognition protein)
- HMGA1 (high mobility group AT-hook 1)
- HMGB2 (high mobility group box 2)
- HMGCS2 (3-hydroxy-3-methylglutaryl-CoA synthase 2)
- IDO1 (indoleamine 2,3-dioxygenase 1)
- IGFBP4 (insulin like growth factor binding protein 4)
- JADE2 (jade family PHD finger 2)
- KIF11 (kinesin family member 11)
- KIF15 (kinesin family member 15)
- KIF18B (kinesin family member 18B)
- KIF20A (kinesin family member 20A)
- KIF4A (kinesin family member 4A)
- LMNB1 (lamin B1)
- LMNB2 (lamin B2)
- LSM5 (LSM5 homolog, U6 small nuclear RNA and mRNA degradation associated)
- MAD2L1 (mitotic arrest deficient 2 like 1)
- MALL (mal, T cell differentiation protein like)
- MAPK13 (mitogen-activated protein kinase 13)
- MCM10 (minichromosome maintenance 10 replication initiation factor)
- MCM2 (minichromosome maintenance complex component 2)
- MCM3 (minichromosome maintenance complex component 3)
- MCM4 (minichromosome maintenance complex component 4)
- MELK (maternal embryonic leucine zipper kinase)
- MKI67 (marker of proliferation Ki-67)
- MRPL3 (mitochondrial ribosomal protein L3)
- MYBL1 (MYB proto-oncogene like 1)
- MYBL2 (MYB proto-oncogene like 2)
- MYOF (myoferlin)
- NCAPG (non-SMC condensin I complex subunit G)
- NCAPG2 (non-SMC condensin II complex subunit G2)
- NDC1 (NDC1 transmembrane nucleoporin)
- NDC80 (NDC80 kinetochore complex component)
- NETO2 (neuropilin and tolloid like 2)
- NIBAN1 (niban apoptosis regulator 1)
- NNT (nicotinamide nucleotide transhydrogenase)
- NPY (neuropeptide Y)
- NSD2 (nuclear receptor binding SET domain protein 2)
- NUCKS1 (nuclear casein kinase and cyclin dependent kinase substrate 1)
- NUP62 (nucleoporin 62)
- NUP85 (nucleoporin 85)
- PACSIN3 (protein kinase C and casein kinase substrate in neurons 3)
- PARP2 (poly(ADP-ribose) polymerase 2)
- PBK (PDZ binding kinase)
- PCLAF (PCNA clamp associated factor)
- PDE4B (phosphodiesterase 4B)
- PHLDA1 (pleckstrin homology like domain family A member 1)
- PIGB (phosphatidylinositol glycan anchor biosynthesis class B)
- PLAC8 (placenta associated 8)
- PLAU (plasminogen activator, urokinase)
- PLBD1 (phospholipase B domain containing 1)
- PLK1 (polo like kinase 1)
- POLE2 (DNA polymerase epsilon 2, accessory subunit)
- PRC1 (protein regulator of cytokinesis 1)
- PRKCH (protein kinase C eta)
- PSMC3 (proteasome 26S subunit, ATPase 3)
- PTTG1 (PTTG1 regulator of sister chromatid separation, securin)
- PYCR1 (pyrroline-5-carboxylate reductase 1)
- RAD51AP1 (RAD51 associated protein 1)
- RFC3 (replication factor C subunit 3)
- RRM1 (ribonucleotide reductase catalytic subunit M1)
- RRM2 (ribonucleotide reductase regulatory subunit M2)
- S100A2 (S100 calcium binding protein A2)
- SHCBP1 (SHC binding and spindle associated 1)
- SLC43A3 (solute carrier family 43 member 3)
- SMC2 (structural maintenance of chromosomes 2)
- SORBS3 (sorbin and SH3 domain containing 3)
- SPATS2L (spermatogenesis associated serine rich 2 like)
- SPC25 (SPC25 component of NDC80 kinetochore complex)
- SPDL1 (spindle apparatus coiled-coil protein 1)
- SPINK1 (serine peptidase inhibitor Kazal type 1)
- SPRY2 (sprouty RTK signaling antagonist 2)
- TCN1 (transcobalamin 1)
- TIMM9 (translocase of inner mitochondrial membrane 9)
- TMPO (thymopoietin)
- TOP2A (DNA topoisomerase II alpha)
- TPX2 (TPX2 microtubule nucleation factor)
- UBE2C (ubiquitin conjugating enzyme E2 C)
- USP1 (ubiquitin specific peptidase 1)
- YKT6 (YKT6 vesicular SNARE protein)
- YWHAE (tyrosine 3-monooxygenase/tryptophan 5-monooxygenase activation protein epsilon)
- ZWINT (ZW10 interacting kinetochore protein)
